Organism: Rattus norvegicus
Source: Enrichr library TG GATES 2020
Set type: genes differentially expressed in rat or human cells and tissues after a compound
Resource: https://toxico.nibiohn.go.jp/english/

Genes (178):
Psip1 Foxa2 Lrat Dnase1l3 Sephs2 Pabpc1l2a Dusp1 Tfrc Ptprf Il1r1 Herc6 Fchsd2 Ednra Asl Adcyap1r1 Chd9 Pdk4 Islr Lgals1 Galnt1 Ppcs Mgat4b Gart Cpt2 Pmm1
Mrpl47 Avpr1a Fzd4 Extl1 Atf4 Arpp21 Clec2l Nherf1 Ghitm Rnf170 Slco1a4 Crip2 Rhpn2 Rfc3 Ccnd1 Cers6 Pdlim1 Tomt Slc4a4 Pilra Bpnt1 Slco2a1 Pcp4l1 Sgms1 Akap9
Bco1 Loxl2 Osbpl1a Aldh3a1 Gprc5c Rdx Dhrs7 Pgpep1 Prss32 Tgoln2 Nfe2l2 Slc13a2 Dst Tubb5 Glrx Phb2 Cyp4a8 Hsd17b12 Tcea3 Nrep Aco2 Faxdc2 Acp2 Elapor1 Slc1a2
Plekhb1 Fbxl17l1 Alad Kng2 Coro1a Kif21a Gck Cyp1a1 Hamp Timm9 Pip4p2 RT1-Db1 Cpt1a Ppdpf Serpinh1 Cgnl1 Herc3 Fam89a Serpina7 Gadd45g Nqo1 Usp18 Gpt2 Timm10 Slc25a23
Cemip Pnisr Tle1 Gas6 Kbtbd4 Ralgps2 Inhbe Psme4 Adamts7 Twnk Ier2 Tgm2 Angptl2 Fbxo5 Stat1 Carhsp1 Cotl1 Cav2 Sh2d4a Glrx5 Nadk2 LOC501038 Timm21 Ca14 Rtp4
Gbp7 Ppif Srxn1 Smim26 Card10 Nectin2 Tmem161b LOC102546992 Mx2 Ppm1k Coq8a Lgals9 Ube3al1 Timm8a1 Dhrs3 Hes6 Dhdds Got1 Rarres1 Fam8a1 Rnf113a2 Mgam Cyp1a2 Pla2g12a Ly86
Fam149a Ppm1l Selenbp1 Slc46a3 Irf2bpl Zfp385a Mturn Hacd3 Ceacam1 Pnpla3 Itpr1 Slc13a4 Rnf141 Cyp26a1 Pspc1 Myo1b LOC102550606 Fastkd2 LOC100912449 Rcan2 Ltv1 Cyp17a1 Tfcp2 Bdh1 Kyat1
Foxp1 Anxa3 S100a8

Set: 9hr flutamide
